Set: CPC006 A549 6H-fk506-22.2
Species: Homo sapiens
Database: Enrichr library LINCS L1000 Chem Pert
Set type: genes differentially expressed after treatment with a drug or compound
Resource: https://clue.io/

Up-regulated or higher (147):
- ACSF2 (acyl-CoA synthetase family member 2)
- ACTG1 (actin gamma 1)
- ADAM10 (ADAM metallopeptidase domain 10)
- ADCY2 (adenylate cyclase 2)
- ADH5 (alcohol dehydrogenase 5 (class III), chi polypeptide)
- ADRB3 (adrenoceptor beta 3)
- AGK (acylglycerol kinase)
- AK2 (adenylate kinase 2)
- AKR1C2 (aldo-keto reductase family 1 member C2)
- ALMS1 (ALMS1 centrosome and basal body associated protein)
- ANP32A (acidic nuclear phosphoprotein 32 family member A)
- ARHGAP28 (Rho GTPase activating protein 28)
- ARHGEF3 (Rho guanine nucleotide exchange factor 3)
- ARID5A (AT-rich interaction domain 5A)
- ASMT (acetylserotonin O-methyltransferase)
- ASRGL1 (asparaginase and isoaspartyl peptidase 1)
- ATF4 (activating transcription factor 4)
- ATP2C1 (ATPase secretory pathway Ca2+ transporting 1)
- B9D2 (B9 domain containing 2)
- BTBD2 (BTB domain containing 2)
- BTF3P11 (basic transcription factor 3 pseudogene 11)
- C11ORF48
- C2CD5 (C2 calcium dependent domain containing 5)
- C5 (complement C5)
- CA4 (carbonic anhydrase 4)
- CACNG4 (calcium voltage-gated channel auxiliary subunit gamma 4)
- CACNG5 (calcium voltage-gated channel auxiliary subunit gamma 5)
- CALM1 (calmodulin 1)
- CASP10 (caspase 10)
- CBLL1 (Cbl proto-oncogene like 1)
- CCL25 (C-C motif chemokine ligand 25)
- CCNG2 (cyclin G2)
- CCR9 (C-C motif chemokine receptor 9)
- CD40 (CD40 molecule)
- CDH3 (cadherin 3)
- CDHR1 (cadherin related family member 1)
- CEP76 (centrosomal protein 76)
- CHRNA9 (cholinergic receptor nicotinic alpha 9 subunit)
- CLN5 (CLN5 lysosomal BMP synthase)
- COL1A2 (collagen type I alpha 2 chain)
- COL8A2 (collagen type VIII alpha 2 chain)
- CORIN (corin, serine peptidase)
- CPD (carboxypeptidase D)
- CREB1 (cAMP responsive element binding protein 1)
- CROCC (ciliary rootlet coiled-coil, rootletin)
- CYP2J2 (cytochrome P450 family 2 subfamily J member 2)
- DCAF10 (DDB1 and CUL4 associated factor 10)
- DNMT3L (DNA methyltransferase 3 like)
- DRD2 (dopamine receptor D2)
- DYNC2LI1 (dynein cytoplasmic 2 light intermediate chain 1)
- EDA2R (ectodysplasin A2 receptor)
- EMC7 (ER membrane protein complex subunit 7)
- EMX1 (empty spiracles homeobox 1)
- EPHA3 (EPH receptor A3)
- EPN2 (epsin 2)
- EPOR (erythropoietin receptor)
- ERC2 (ELKS/RAB6-interacting/CAST family member 2)
- ERLIN1 (ER lipid raft associated 1)
- ETHE1 (ETHE1 persulfide dioxygenase)
- FAM13B (family with sequence similarity 13 member B)
- FAM149B1 (family with sequence similarity 149 member B1)
- FBXL12 (F-box and leucine rich repeat protein 12)
- FERRY3 (FERRY endosomal RAB5 effector complex subunit 3)
- FOXRED2 (FAD dependent oxidoreductase domain containing 2)
- FRMPD1 (FERM and PDZ domain containing 1)
- FTSJ1 (FtsJ RNA 2'-O-methyltransferase 1)
- GDI2 (GDP dissociation inhibitor 2)
- GLP2R (glucagon like peptide 2 receptor)
- GPD2 (glycerol-3-phosphate dehydrogenase 2)
- GRID2 (glutamate ionotropic receptor delta type subunit 2)
- GTSE1 (G2 and S-phase expressed 1)
- GULP1 (GULP PTB domain containing engulfment adaptor 1)
- HCRTR2 (hypocretin receptor 2)
- HDAC6 (histone deacetylase 6)
- HDGFL3 (HDGF like 3)
- HEMK1 (HemK methyltransferase 1, mitochondrial release factors N(5)-glutamine)
- HLF (HLF transcription factor, PAR bZIP family member)
- HOMER2 (homer scaffold protein 2)
- HSD17B11 (hydroxysteroid 17-beta dehydrogenase 11)
- IGHM (immunoglobulin heavy constant mu)
- ITGA8 (integrin subunit alpha 8)
- ITGB3 (integrin subunit beta 3)
- JUN (Jun proto-oncogene, AP-1 transcription factor subunit)
- MAIP1 (matrix AAA peptidase interacting protein 1)
- MNAT1 (MNAT1 component of CDK activating kinase)
- MVB12B (multivesicular body subunit 12B)
- NEU2 (neuraminidase 2)
- NPBWR2 (neuropeptides B and W receptor 2)
- NPC1 (NPC intracellular cholesterol transporter 1)
- NPEPL1 (aminopeptidase like 1)
- NPRL3 (NPR3 like, GATOR1 complex subunit)
- NQO2 (N-ribosyldihydronicotinamide:quinone dehydrogenase 2)
- NR2F6 (nuclear receptor subfamily 2 group F member 6)
- PHKB (phosphorylase kinase regulatory subunit beta)
- PKLR (pyruvate kinase L/R)
- PKP3 (plakophilin 3)
- PLP1 (proteolipid protein 1)
- PLS3 (plastin 3)
- PLSCR2 (phospholipid scramblase 2)
- PLXDC1 (plexin domain containing 1)
- PLXNA1 (plexin A1)
- PLXNB1 (plexin B1)
- PMP22 (peripheral myelin protein 22)
- PNLIPRP2 (pancreatic lipase related protein 2 (gene/pseudogene))
- PODXL (podocalyxin like)
- POLR3F (RNA polymerase III subunit F)
- POP5 (POP5 ribonuclease P/MRP subunit)
- PPARG (peroxisome proliferator activated receptor gamma)
- PPP1R14B (protein phosphatase 1 regulatory inhibitor subunit 14B)
- PRKAG2 (protein kinase AMP-activated non-catalytic subunit gamma 2)
- PTK2B (protein tyrosine kinase 2 beta)
- RBM15B (RNA binding motif protein 15B)
- RFPL2 (ret finger protein like 2)
- RFX1 (regulatory factor X1)
- RIMS2 (regulating synaptic membrane exocytosis 2)
- RNASEH2A (ribonuclease H2 subunit A)
- RPL18 (ribosomal protein L18)
- RPL31 (ribosomal protein L31)
- RRP8 (ribosomal RNA processing 8)
- SERPINB3 (serpin family B member 3)
- SIKE1 (suppressor of IKBKE 1)
- SLC22A1 (solute carrier family 22 member 1)
- SLC25A13 (solute carrier family 25 member 13)
- SLC29A1 (solute carrier family 29 member 1 (Augustine blood group))
- SLC30A10 (solute carrier family 30 member 10)
- SLC38A6 (solute carrier family 38 member 6)
- SLC38A7 (solute carrier family 38 member 7)
- SLC3A2 (solute carrier family 3 member 2)
- SLC5A6 (solute carrier family 5 member 6)
- SMYD3 (SET and MYND domain containing 3)
- SNAPC3 (small nuclear RNA activating complex polypeptide 3)
- SOS2 (SOS Ras/Rho guanine nucleotide exchange factor 2)
- SOX11 (SRY-box transcription factor 11)
- SPPL2B (signal peptide peptidase like 2B)
- SQLE (squalene epoxidase)
- SRC (SRC proto-oncogene, non-receptor tyrosine kinase)
- SSTR3 (somatostatin receptor 3)
- ST3GAL6 (ST3 beta-galactoside alpha-2,3-sialyltransferase 6)
- STXBP2 (syntaxin binding protein 2)
- THAP11 (THAP domain containing 11)
- TRIM13 (tripartite motif containing 13)
- UBE2C (ubiquitin conjugating enzyme E2 C)
- ZSWIM1 (zinc finger SWIM-type containing 1)
- ZWILCH (zwilch kinetochore protein)
- ZWINT (ZW10 interacting kinetochore protein)
- ZXDB (zinc finger X-linked duplicated B)
- ZXDC (ZXD family zinc finger C)

Down-regulated or lower (21):
- ADAM17 (ADAM metallopeptidase domain 17)
- AGGF1 (angiogenic factor with G-patch and FHA domains 1)
- BCKDHB (branched chain keto acid dehydrogenase E1 subunit beta)
- CACNB1 (calcium voltage-gated channel auxiliary subunit beta 1)
- CDKN1C (cyclin dependent kinase inhibitor 1C)
- DEGS1 (delta 4-desaturase, sphingolipid 1)
- DUSP7 (dual specificity phosphatase 7)
- HROB (homologous recombination factor with OB-fold)
- IFT74 (intraflagellar transport 74)
- IFT81 (intraflagellar transport 81)
- ITCH (itchy E3 ubiquitin protein ligase)
- KCNJ12 (potassium inwardly rectifying channel subfamily J member 12)
- LAMA3 (laminin subunit alpha 3)
- NRIP3 (nuclear receptor interacting protein 3)
- NTRK2 (neurotrophic receptor tyrosine kinase 2)
- RPN1 (ribophorin I)
- SATB1 (SATB homeobox 1)
- SHTN1 (shootin 1)
- STAT5B (signal transducer and activator of transcription 5B)
- TM4SF1 (transmembrane 4 L six family member 1)
- TSR3 (TSR3 ribosome maturation factor)
